# MYC ACTIVATION MOUSE GSE4356 CREEDSID GENE 753 UP

Organism: Mus musculus (genes given as human orthologs)
Source: ChEA3 benchmark signatures
Content: genes that go up after a single transcription factor is knocked out, knocked down or overexpressed (GEO study)

Genes (349):
PROM1, UBE2S, ADIPOQ, CDC25C, PSMA5, CDK1, CKS1B, MANF, NDUFB9, C1QB, FTH1, HMGB1, MMP3, CCNB1, IGF1, PCNA, B9D1, PABPC1, PSMC1, ACSL5, CDCA3, COPS3, DTL, NDUFA9, NDUFB8,
ZG16, SNRNP25, CRELD2, ABHD5, CCNB2, CCDC80, PRSS2, IMP3, DMBT1, SNRPD3, NAA10, RNASE1, H1-10, CLPS, POLA1, HMGCS1, H2AX, RSAD2, CXCL5, FXYD3, FDPS, PDIA3, TKT, DLGAP5, EIF4EBP1,
PERP, CDC6, CXCL10, CDKN3, ERH, IDI1, PNLIPRP2, ERP44, LGMN, JPT1, ANXA1, EIF2S1, WDR55, USP18, PSMA7, S100A8, MRPL35, CCNF, TCF19, CDC20, COX7A2, ATP5PO, TUBA1B, RACGAP1, ANG,
KIF20A, ASPM, SEL1L, SYCN, CEP89, TMSB10, TUBA1A, SDHB, CCT5, GRPEL1, MUC1, NUP85, DNAJB1, DCN, BZW2, ARHGDIG, BCKDHA, SF3B6, RARRES2, TOB1, CEBPB, REG3A, AP3S1, ARG1, FUCA1,
PPP1CB, CELA1, PROCR, SELENOF, SRSF9, RNASEH2C, VTN, YWHAH, KPNA2, GLOD4, CSRP2, S100A9, CKS2, TMEM160, ARF1, PGK1, NDUFAB1, LGALS1, SEPHS2, CEL, NAA38, AMY1A, CXCL1, SMC2, ECH1,
CELSR1, CDCA5, RNASEH2B, UQCR11, NNAT, MRPS15, GGH, KIF4A, CCNA2, SLPI, MIS18BP1, MRPS14, KIF23, LILRB4, C1QA, H2AZ1, NDUFA6, CFD, EDEM1, B4GALNT1, NUCLEOLIN, SDC4, TOP2A, SEM1, MRPL16,
ECT2, LAPTM4A, PES1, SPDL1, SNRPD1, RAB5A, PIMREG, RETREG1, DBI, PPA2, KIF22, ETFA, DLK1, CUZD1, PCP4L1, EMC8, CLPB, CTRB1, CMC2, COX7B, TFF2, KIF11, CCL2, TACC3, CEBPD,
CSE1L, TAF10, PTGIS, PNO1, UCHL5, BANF1, STMN1, RHOQ, REG3G, PFDN6, LSM4, NPM1, MKI67, NDUFV3, LGALS3, SNRPD2, NHP2, MRPL20, CKAP2, ELOB, CD52, SRM, SF3B5, IFITM3, NUPR1,
PHB2, NT5DC2, PPIC, CENPB, DDC, AURKB, PSMB3, TUBB6, TBCA, H2BC4, SEC61G, DCTN3, NANS, GSTP1, GC, BUB1, CELA2A, PSAT1, MTARC2, UQCRB, TMEM97, PSMB2, LRG1, BIRC5, ATP5F1C,
HINT1, MCEE, IFI30, CTRL, IL1B, GCAT, WDR6, MRPL58, HMGB3, NDUFA11, PSMA2, NUSAP1, PLK4, S100A6, ARF4, GADD45B, UQCRH, HARS1, ATP5F1E, NEK2, PTGER3, PRSS3P1, CHCHD6, AIMP1, SAA3P,
MSRB1, CDO1, UQCRC1, MAD2L1, CLIC1, CLU, CKAP5, SNRPG, TRIM59, BTF3, CCL7, HPN, NSA2, KRT8, MXI1, CCKAR, PAH, FEN1, VAMP3, MRPL13, CD72, CCNG1, BUD31, TUBA1C, POLR3K,
SEZ6, CTSL, CSRP1, EIF1AX, TRAPPC2L, RPS7, COX16, CDCA8, HSP90B1, LMNA, PRDX1, EDF1, CIDEC, CYCS, MGST1, GET3, TYMS, ARL6IP1, STIP1, PNLIPRP1, TLCD4, METTL9, SLC39A8, UBE2M, PIH1D1,
PCBD1, DNAAF10, IFIT2, RAN, MCM3, MRPS24, SNRPE, IFIT3, SMC4, RAMP1, TIMM22, AHCY, LRRC59, ANLN, RAD21, PRC1, PNRC2, TSPAN4, PSMD13, RFC4, CLEC4D, AURKA, IFIT1, HAUS3, OXCT1,
MRPS28, HMGB2, UBE2T, PLK1, SEC61B, TTK, AGT, LCP2, PPIB, HCK, NUDT21, PRDX4, KIF2C, PSMB7, KLK1, HP, UCK2, PDPN, NCAPH, C3, LSM3, NOP16, POLR2E, ITIH4
